Organism: Homo sapiens
Source: CM4AI KOLF21J CRISPRi Gene Perturbation Atlas, Harmonizome

Up-regulated genes (244):
FABP1 OR4D2 OR8H1 FCN3 LY6H PCDHGA11 AKNAD1 PRSS55 UNC45B CERCAM ZNF324B ERMN GLUD2 ATP9B KLHDC10 CZIB CFAP53 RANBP3L FAM228A CHRAC1 RIMBP2 HPCAL4 KRT15 SPATS1 SLC45A1
F13A1 FAM24B CYP2D6 STEAP4 HLA-DPB1 PCDHB1 SPINK9 PMP2 DCAKD DRD4 PCDHGA4 PTOV1 SLC23A3 ACACB TBC1D28 GOT1L1 FNDC3A CMTM2 CCDC178 TP53RK STIP1 CARD18 PSMA8 TLK2 KCNA6
ZMIZ1 DUOXA1 FBXO43 GPHRA PRR18 RHOXF2 NKAPL CASP6 PGR ITGAX ST8SIA4 SCRT1 TMEM132D GAS2L2 EPHA4 FAM90A26 H2AC12 TBX5 ZNF792 FBXL22 VCX3A ZNF300 ANKRD55 NR2F2 IL17B
AP3S1 POLE TRAPPC10 FOSB BMPR1B GPR21 OR14J1 IL12RB1 TBC1D14 KIAA0930 CCDC9B HES3 TPX2 ZAR1L AVPR2 PAX4 SAA4 OR6J1 HTRA4 ESPNL ANKRD34A APOC2 ZFP30 MAT2B FEM1B
CLEC7A CXCR5 GJD4 SGMS2 SPINK4 FAM107B ARSH RNF145 SLC6A17 EXOC1L ASB5 LBHD2 CELA2A CASR CLEC4G FNTB UCP1 NAP1L3 TEX52 PCDHGB4 MAMLD1 DEDD2 CFAP45 SLC15A5 EPHX2
DRC7 RNF11 KLHL22 TCF21 NUTM2D ETV3L HPX AP1M2 HSPB6 CAMK1G TMCO4 DMRT1 SH3TC2 SLITRK1 IMPG1 ITGB3 S100A1 GAD2 DIPK1C SLPI LVRN C17orf78 TBPL2 OOSP4A TUBA3D
GIPC3 PON3 ARHGAP36 CFAP52 MYOM2 CCN5 LY6K FPR1 THRA DNAAF1 TNFSF10 CELA1 LLPH DCSTAMP GCM2 CSAG1 BCL2L15 GJB6 PSD2 ORC2 ANKRD63 LRRK1 CNTF GABRA4 ERCC4
MILR1 COPZ2 CYP26B1 LRRD1 NONO WNT3A GFI1B HSD11B1 TMEM176A C2orf78 USH1G CSNK2A2IP IQCJ P2RX4 C11orf91 PCBP4 MYBBP1A S100B LCN15 PDE6C LCT PCDHA3 RD3 MMEL1 SWI5
AMFR C3orf22 KIF1C LNPEP BCL7B FOXA1 NOL8 PLAAT4 FOLR1 ITPKA OR6F1 SCRN3 SLC32A1 TTLL7 CD72 PDXK NAT9 KCNS1 KLRF1 MMP10 CARD16 IRF5 SHOX2 LRRC49 ERAP2
ADCK2 OOSP3 VAPA NUGGC NPIPB9 TFAP2D IMPG2 OXGR1 TBX21 CD274 PLA2G10 FAM9B OR9H1 DHX35 IL22RA1 ALOXE3 GPR179 TIA1 SEMA3F

Silenced gene: H1-0
